CRCGN015_HEPG2_48H:O08
Homo sapiens, Harmonizome dataset Carcinogenome Chemical Perturbation Carcinogenicity Signatures

indometacin 33.2 um perturbation at 48 h in HEPG2 (Carcinogenome)

Set type: small molecule perturbation
Association: gene-small molecule perturbation associations by differential expression of gene following small molecule perturbation
Measurement: gene expression by L1000 assay

Increased expression (18):
- CXCR4 (C-X-C motif chemokine receptor 4)
- SNX11 (sorting nexin 11)
- TNIP1 (TNFAIP3 interacting protein 1)
- PLEKHJ1 (pleckstrin homology domain containing J1)
- PPP1R13B (protein phosphatase 1 regulatory subunit 13B)
- METRN (meteorin, glial cell differentiation regulator)
- CRTAP (cartilage associated protein)
- TIMP2 (TIMP metallopeptidase inhibitor 2)
- EAPP (E2F associated phosphoprotein)
- CBX1 (chromobox 1)
- GNA15 (G protein subunit alpha 15)
- DNMT3A (DNA methyltransferase 3 alpha)
- TRAF1 (TNF receptor associated factor 1)
- FCER2 (Fc epsilon receptor II)
- NFE2L1 (NFE2 like bZIP transcription factor 1)
- FSTL3 (follistatin like 3)
- IRF8 (interferon regulatory factor 8)
- CD83 (CD83 molecule)

Decreased expression (13):
SACM1L, PECR, CCNB1, ISOC1, PPP2R5E, FOXJ3, MCM3, PROM1, S100A11, EIF2B3, CALHM2, LOC124907782, PAMR1
